# A549 CUDC-907 1ΜM 24H

Organism: Homo sapiens
Source: Enrichr library Sciplex Drug Perturbation Signatures 2025
Set type: genes differentially expressed after treatment with a drug or compound
Resource: https://jaspar.elixir.no/

Up-regulated or higher (499):
TTC7A, QTMAN, NCEH1, COX6A1, PBX1, MICU1, DOCK3, FBN2, ATP1B2, RERE, MARK3, LAMP2, FRMD5, ADGRG6, FKBP1A, TENM3, TMEFF2, APBB2, LIMCH1, KCNH7, PPM1G, PHF3, CNKSR3, DENND5A, H1-10,
BICDL1, TENM1, SMG1, EEA1, TMEM41B, WSCD1, HLTF, RPS21, SLC4A8, ADAM10, GSK3B, EEPD1, PTEN, GMCL1, HOMER2, ORMDL2, TGFBR3, LRPPRC, RAB11FIP1, PIKFYVE, CLIP4, PHF14, RPL27, SARAF, KLHL24,
TM7SF2, CCDC91, SERTAD2, RPL23, PKM, HKDC1, EVI5, PKD1L2, ITPRID2, CPM, AUTS2, ACSL3, RIOK3, OSBPL8, PRDX1, AKAP12, EHD4, ARMH1, PTBP3, HDAC9, DENND4A, ZNF367, SNX6, EML6, MAPT,
MLLT3, AAK1, POGZ, CEACAM20, PTGR1, NCOA7, DNAJC1, ZMAT4, SERPINB9, NPAS1, ATP8B4, SQSTM1, RNF216, CDPF1, GPRC5A, AVPI1, EXOC6B, TPI1, ITGB1, VSIR, GDPD1, SREBF1, TMBIM6, KLHL29, ABCA1,
ATP2B1, ERBB4, EIF2AK1, CADM1, GPC6, KIF1B, CLU, IGF2R, UNC5D, CTSD, TFPI2, TEAD1, RESF1, TXNIP, EGR1, RSU1, EGFR, H2BC5, RAB31, PRKCB, GRB2, CAMSAP2, TTC3, TNFSF9, WASHC4,
ANAPC11, SPTBN1, TOB1, RDX, CSNK2A2, EGLN3, LGALS3BP, KMT2C, RAB3B, USP25, WWC2, PARP16, KRT19, RORA, PUM1, KLHL13, SMYD3, VMP1, ZMYND8, CTNNA1, TOR1AIP2, EGFL7, PPP2R2A, DNM3, LRBA,
RPS8, POTEF, SKP1, BASP1, STC1, DLC1, UBL4A, SBF2, DKK1, RPL28, GSR, FNDC3B, FOXO1, GLCCI1, RYBP, AKAP6, FBXL2, TBCK, TEX14, SWAP70, SH3PXD2B, SLC16A3, NEDD4L, MAML2, CD70,
PALLD, CYP24A1, TNIK, STON2, ACTG1, UBR3, CD59, WSB1, TAX1BP1, ITPR2, SMARCD3, TGM2, CALR, NAV2, MYO1E, ZSWIM6, PDK4, SMAD2, PLD3, MINDY2, SVEP1, ARHGEF4, MMAB, ZKSCAN1, ANXA1,
FTH1, GNPTAB, TRIB1, MYO1B, DIAPH1, FMNL2, ATF7IP, DNAH12, SKIC3, BABAM2, SPTAN1, AKAP13, ATP6V0A1, GDF15, PGRMC2, GSTP1, MFGE8, ACSBG1, STOX2, RHBDD2, TJP1, SDK1, FGD4, SAMD12, CCNI,
UGCG, H4C8, DPYSL2, TIMP2, CCN2, MUSK, USP33, NPTN, MICAL3, SFTPA2, PPP3CA, ZFAND5, COL26A1, SERPINB1, UBA52, RTN4, SFMBT2, SLFN5, RPS6, PEG10, RPS2, IL18, STOM, YWHAB, STRBP,
OAZ1, ROBO1, PDCD6IP, RPL3L, AREG, PCLO, S100A6, ARHGAP5, USP9X, TANC2, KRT8, TRIM66, SCD, NEBL, AKR1C2, APLP2, SLC38A2, HMOX1, GLS2, CTSA, TGFB2, MACROD2, POLR2L, SOAT1, TNFRSF21,
PLSCR4, ZFP36L1, DCBLD2, PPFIBP1, FRYL, CRIM1, MBNL1, SCN9A, SLC6A6, ZNHIT1, BMP2K, ZNF217, PNPLA2, SEMA3C, ATP1B1, AP2S1, IMMP2L, SEMA3A, MORF4L1, SSBP2, LCOR, GDA, BZW2, KTN1, ADAMTS6,
MED14, SCGB1D1, PEAK1, CAVIN1, AGTPBP1, CPEB4, SOX4, ELOVL2, SERP1, RPL18, RPL8, UBR5, CHKA, LAPTM4B, GDE1, AKAP9, SLC41A2, ID2, SCARB1, HADHA, SLC38A1, FOXP1, TXNRD1, ACSL4, GOLGB1,
DAAM1, LPIN1, PRKCI, TRAPPC9, BCL2L1, UACA, CALN1, B2M, LIMA1, PPARG, RABGAP1L, RAB1A, SLC2A3, TMEM135, PPM1E, BORCS5, CHRM3, PRKCSH, SEPTIN10, AKR1B1, WWC1, STAT3, DHRS2, SYT12, AMN1,
OS9, KDM5B, RPL31, UBA1, RPS15, FLNA, GULP1, PHLDB2, FGD6, HEATR5A, CEMIP2, OGDH, MBD5, EPAS1, TNFRSF10B, RALGAPA2, FAM234A, ROCK2, RPS3, APMAP, CALM1, USP53, MARCKS, DMXL2, RPL19,
TRIM2, DNAH3, CCNYL1, PABPC1, HIBADH, SLC35D4, SERPINE1, PICALM, CALM2, FAT1, USP32, HERC4, UGGT2, RPLP1, CGREF1, RNF157, CCDC148, MAPRE2, LGALS1, SSBP3, TBL1XR1, SYT1, NABP1, TM7SF3, RPL12,
CARMIL1, RTN3, NPC1, RPS16, KATNBL1, PRKAR2A, MARCHF6, STAT1, PAPSS2, GRN, MLEC, FAM13B, HIF1A, CREB5, OTUD7A, SPIDR, RND3, TGFBR2, ARHGAP26, ENOX1, INTS6, FTL, HSDL2, SCAMP2, CD81,
RBM20, H2AZ2, CDK6, PRSS23, RPL37A, EXT1, SKAP2, SLC27A2, DAD1, NREP, INSIG1, PCYOX1, WWC3, CTSB, XKR6, SRGAP1, ARID5B, UBB, CCDC88A, EIF4G3, NHERF1, ARHGAP12, TMTC2, SLMAP, RB1CC1,
VDAC2, PRAG1, CYP4F2, RAB7A, ADCY9, POU2F1, ENTREP2, NR5A2, PNRC1, TES, ABL2, FIRRM, GABRB3, RPS5, NR2F2, DNAH14, ATP5F1B, P4HB, EEF2, PLOD2, RHOA, ZMIZ1, HIVEP3, PNPLA8, ITGAV,
ATP2B4, PIR, ITCH, DCXR, NCOA3, VPS53, HS2ST1, RGS7, SAV1, AHR, MPP2, PLOD1, CTNNA2, UBE2H, ATAD1, TCF7L2, METAP2, RNF103-CHMP3, BMERB1, NECTIN3, BSG, STK33, ABCA5, AFF1

Down-regulated or lower (500):
MRPS18B, DNMBP, CUEDC1, SMIM44, CP, GAPDH, PACS1, NR2C2, MTUS1, LRRK1, RFX7, HELLS, MUC5B, WWOX, SMARCC1, FOSL1, PLD5, LRP5, ZFR, FANCI, AATF, EPB41L1, ANP32A, SEC11A, TMEM117,
TAPBP, STAG2, DNM2, LRP10, LRP8, GNE, CKAP5, NCOA6, AKR1C3, NAA25, CKAP4, KANSL1, TBC1D8, DNA2, ACBD3, NINL, SLC3A2, SPECC1, B4GALT1, MPZL1, ABHD2, TFPI, GPX2, BICC1, TPM4,
CSE1L, TSPAN14, PER2, NRP1, BRIP1, SOS1, SYNE2, UNC13B, CFLAR, CNTNAP3, CDC27, SRRM2, GNG12, AP2B1, BMPR1B, TENT2, WWTR1, CACNA2D1, RFWD3, SRSF4, OPHN1, SEPTIN9, GLIS3, FADS2, FAM222B,
UBA2, RANBP17, TAOK1, RHPN2, SETBP1, MPRIP, TNS3, LPGAT1, KIF21A, JUP, ARIH1, IER5L, STIL, THSD4, FAM107B, KYNU, STAT6, RNASE12, MSI2, ANXA2, PCDHB16, ZFHX3, TRAM1, EEF2K, TUBD1,
NEDD4, NUMA1, RIN2, LAMB1, ACER3, ETNK1, ZBTB38, NPAS2, ATE1, PDE3A, MTCL2, HERC2, ASAP1, SANBR, DBF4B, NFIA, LSM14A, KDM3B, USP3, SH3PXD2A, RNF19A, ALDH1A1, GNB1, NUP205, TMOD3,
LGALS12, MATN2, SUCLG2, FBXO17, NCAPG2, TLK1, HP1BP3, BRCA1, DCAKD, CUX1, MKI67, CDR2, SHANK2, PDE7B, MAP3K20, ABCC2, PDE7A, PTPRG, DHDDS, SLC39A11, MAML3, SFPQ, UBTF, DENND1A, TUBB,
LITAF, ANP32B, GALNT15, TFDP2, CAMKMT, FILIP1, POLA1, ARHGEF28, IPO7, ARID4B, SLC12A2, PRKCA, KRT7, CAPN2, TRAF3, BAZ2B, OLA1, GNAQ, ZBTB20, MPG, SLC7A1, DNAJB14, UBE2G1, FBXO11, RBM25,
BBX, ANXA13, ZBTB4, EHBP1, RPAP2, RBPMS, EEF1D, DOCK10, NFATC3, FAF1, DNM1, PDE4B, CSTPP1, GPCPD1, RBFOX3, RRBP1, R3HDM1, CA12, MIS18BP1, HSPD1, NBAS, KPNB1, GALM, NSD2, HDGF,
SMG6, CNTNAP3B, CSGALNACT1, NRCAM, MCM4, PON2, EGLN1, PTPRM, PLEKHA6, GCNT2, MLPH, FBXL17, DOCK5, KIF13A, PRC1, MYO10, SDC1, SUMF1, AOPEP, CYB5B, MLXIP, NUCKS1, ITGB5, RPH3AL, PDE4D,
ABCC3, GMDS, CAMK2D, PHLPP1, IGFBP4, PDE10A, MAP7, ZFAND3, TUBB4B, TOP2A, SH3RF1, PPP4R3A, SHMT1, KIF11, RPTOR, NUP62, NT5C2, TCP11L1, NCAPD2, EFNA5, SVIL, KRT81, HGD, ABCC4, PITPNC1,
FHIT, DIP2C, POFUT3, PPP2R5C, MYO5C, ACACA, EIF4B, TRPM7, YAP1, ELMO1, CDKAL1, POLR1A, GTF3C2, MGST1, LMNA, ATAD2B, MGLL, MON2, EFTUD2, ABL1, C5, PCDH9, NR6A1, MELK, CMTM4,
CERS6, ALDH3B1, ANKRD11, CENPF, CPLX2, LARP1, PDIA3, SLC35B4, TKT, SH3D19, PHGDH, ACLY, EVA1C, PDXK, SESTD1, YME1L1, TAF3, SLTM, ST6GAL2, TACC1, PTPRJ, JMJD1C, ARID1B, CANX, MAP1B,
THSD7A, KATNIP, LIMD1, NUDC, LUC7L, ECT2, CEP128, FANCA, ZNF532, CYRIB, ARID2, PARP4, EEIG1, TMPRSS4, CTDSPL, NSD1, DIAPH3, EIF2AK2, BAZ1B, PATJ, HACD2, NCOA2, GCNT3, PLCH1, ETFA,
CMSS1, BAIAP2L1, LRIF1, ATOSA, AGO2, COP1, IGF2BP1, AKR1C1, GFPT1, SENP6, SFXN5, MTHFD1L, PLEC, NF1, KIF18B, CCND3, PPP4R1, ZNF609, RBL1, MYADM, KRT18, ASH1L, FRMD3, DDX56, ZRANB3,
YWHAQ, GPD2, PTPN12, SMAD3, STK32B, EPC1, DAPK1, RBFOX2, PCED1B, IKBIP, PAPPA, RPS6KA3, COL5A2, PRR11, CCAR1, FNBP4, ERC2, PDLIM5, ZNRF3, FN1, GEN1, RPS11, ZNF704, TUBA1B, CCT3,
VTI1A, GPHN, XPO1, ICE2, NFATC2IP, SND1, DIAPH2, CLASP1, AKR1B10, RPRD2, SLC7A5, PARN, MISP, NRG1, ACTN4, NUMB, NAMPT, CD44, ELF2, DIP2B, MYO5A, BRAF, EXOC4, GOLM1, SLC45A4,
FCGBP, CENPP, HSP90AB1, NCOR1, PRIM2, GCLM, ARHGAP11B, IQCB1, LARGE1, MRTFA, GRAMD1B, ECPAS, TRIP12, EPHX1, PRKDC, ABCC1, NHSL1, LRRFIP2, FOXK2, CDCA2, FCHSD2, FDPS, KANK1, TCF12, ATAD2,
PFN1, TMPO, PPP1R9A, CACNA1D, LCLAT1, GPR39, PLPP1, UBASH3B, UNK, CHD9, HNRNPUL1, ASPM, ANAPC1, KDELR1, GRAMD1A, NFAT5, GBE1, LGR4, SMC4, SLC22A3, MUC5AC, CNTN1, SLC35F3, ANXA4, ABTB3,
SERPINA2, CHD3, IGSF11, TNFRSF1A, SIPA1L3, ALDH3A1, CTCF, SKA2, FBXW7, DENND5B, KIAA1671, CEP112, TPM1, TM4SF1, MEGF9, LHFPL2, GTF2I, ATP2A2, MYOF, SLC7A11, CCND1, HDAC8, SAE1, DOCK1, GSPT1,
CLDN2, TM4SF20, ATXN7L1, GLG1, SPATS2, MPP3, ITFG1, TPX2, HACD3, VIM, DHRS3, SRPK1, GALNT10, TP53, MPHOSPH9, PHC3, XRCC5, USP37, RBM39, ENO1, MACF1, PDE8A, MYO18A, LPP, AGR2
